Organism: Homo sapiens
Source: Enrichr library LINCS L1000 Chem Pert
Set type: genes differentially expressed after treatment with a drug or compound
Resource: https://clue.io/

Up-regulated or higher (93):
NQO2, PLEKHH3, ENSA, CD47, LGALS8, HFE, MIA2, ALDH18A1, MTMR7, PODXL, NBR1, ULK2, PLSCR4, ZWILCH, ZSCAN32, SPPL2B, TAOK2, MEIS3P1, CEP68, LLPH, ADGRE5, MROH9, CRIPT, ESYT1, CD163,
PLEKHM1, GINS3, ABI2, GNB1, NCR3, KIAA0753, BTF3P11, POP5, DNMT1, H2BC8, GRIN1, MAP2K2, SLC30A10, NOLC1, CASP10, PPP1R9A, SLC38A6, SOD2, SERPINB3, CNOT6, GABBR2, BTBD7, CLU, EAF2, EHD1,
KATNA1, PDIA5, PRPF4, RIMS2, ETAA1, KLF2, NPAS2, CCNC, PLSCR2, ERLIN1, SRC, BAX, PLXDC1, NAP1L1, NFIB, MEST, PNOC, NRXN2, AKR1C1, AKAP9, SYNRG, HTR2C, CREBBP, MARS1, POU4F2,
TRPM3, GDI2, ANK1, CASP1, FYN, PLXNB1, ACTL7A, CYP2E1, GAPVD1, SYT11, SLC29A1, RFX1, MAP4K5, MT1G, SFRP1, DHX38, PPP1R14B, SRPK3

Down-regulated or lower (35):
ADAM17 ADI1 ADRB3 AKT1 APBB2 ATP2B1 ATXN7L1 B4GALT4 BAHCC1 BMP3 C2CD2 CACNA1I CD44 CD58 CEP135 CETN2 CPS1-IT1 CXCR3 CYB5R2 DOK4 FGA GOLGA1 GRM1 KCTD5 KIRREL1
LINC01565 MAPKBP1 NCK2 NIBAN1 NRF1 OR10J1 RAB27A SLC2A6 STAMBP SUZ12

Gene list: CPC006 NCIH596 6H-valdecoxib-177.6
